# ZNF717

Organism: Homo sapiens
Source: CM4AI KOLF21J CRISPRi Gene Perturbation Atlas, Harmonizome

Up-regulated genes (205):
ABCA4, ACADM, ACRBP, ADAT3, ANKRD61, APAF1, APOBEC1, APOBEC3A, APOBEC3H, APOD, AREG, ARL13A, ARL14EPL, ASCL3, BHLHE40, BMP3, BRINP1, BTNL3, C1orf162, C20orf144, C22orf31, C2CD4A, C8G, C8orf90, CAPN9,
CASP5, CASQ2, CBLIF, CBY2, CD160, CD27, CEACAM6, CELF6, CFAP141, CHI3L2, CIAO1, CLEC18A, CRYGA, CSF1R, CST4, CWF19L2, CYP3A4, DDN, DIMT1, DMRTC1, DSG3, ELOVL3, EPHB3, ERICH6, ESPNL,
EXTL1, FAM216B, FMO2, FOXE3, FPR1, GABRA6, GAL3ST2, GCM1, GCOM1, GDNF, GJA3, GOLGA6B, GOLGA6L4, GPAT2, GPR101, GPR179, GPRC5D, GRIN1, GSE1, GSTT2, GZMA, H3-4, H4C9, HAPLN2, HHEX,
HMGB4, HMX1, HOMER1, IL1A, IL37, IL9R, IQUB, IRX5, ISL1, ITGA8, ITPR3, KCNA6, KCNJ5, KRT78, LAX1, LIPJ, LMX1A, LOC107986837, LOC124903372, LRRC20, LURAP1L, LY6G6C, LYL1, MAB21L2, MAL,
MANSC4, MAOA, MEIOSIN, MEPE, MIA, MRLN, MRPS30, MS4A15, MUC20, MVD, MYOC, NANOS2, NCAPG2, NET1, NFAM1, NR1I3, NRSN1, NT5C1B, NTN5, NUP188, NUP58, OLIG1, OR10AG1, OR2A1, OR52P1,
ORM2, OTOG, OTOP3, OXGR1, P2RY13, PCDHGA7, PCDHGA9, PDCD1, PEX10, PF4V1, PGAM4, PLAAT2, PLAAT4, PNMA6F, POLR2C, PROP1, PTGER2, PTPN22, PXDC1, QNG1, RAD51AP2, REC114, RIMBP2, ROPN1L, RSPH10B,
RYR1, S100G, SBSN, SCNN1G, SCRIB, SEPTIN6, SERINC4, SERPINB4, SETD1A, SLAMF1, SLC10A5, SLC10A6, SLC25A41, SLC26A4, SLC2A7, SLC5A1, SMURF2, SOST, SRGAP2, SRGN, SULT1C3, TACSTD2, TAFA3, TEX35, TFR2,
TGM3, TGM7, TIGIT, TLDC2, TLX2, TMEM204, TMEM212, TMEM229B, TMEM61, TMEM82, TMIGD1, TNFSF10, TNS4, TRADD, TRIM50, TRPV1, TYROBP, UNC93A, UROC1, VAX2, VWA7, WFDC8, WNT8B, XCL1, XCR1,
YEATS4, ZNF518A, ZNF576, ZNF76, ZSWIM7
